Gene set: PCED1A
Species: Homo sapiens
Database: Harmonizome dataset CM4AI KOLF21J CRISPRi Gene Perturbation Atlas
Description: PC-esterase domain containing 1A. The protein encoded by this gene is a member of the GDSL/SGNH superfamily. Members of this family are hydrolytic enzymes with esterase and lipase activity and broad substrate specificity. This protein belongs to the Pmr5-Cas1p-esterase subfamily in that it contains the catalytic triad comprised of serine, aspartate and histidine and lacks two conserved regions (glycine after strand S2 and GxND motif). A pseudogene of this gene has been identified on the long arm of chromosome 2. Alternative splicing results in multiple transcript variants that encode different protein isoforms. [provided by RefSeq, Sep 2012] (NCBI Entrez Gene Database, 64773)
Set type: gene perturbation
Association: gene-gene perturbation associations by differential expression of gene A following perturbation of gene B
Measurement: gene expression by RNA-seq

Increased expression (193):
SOST, SPINK6, TEX13B, PDIA2, EPPIN, PCDHB1, MBLAC1, GLYAT, CXorf65, CELF3, KLRK1, PDILT, COL19A1, PLVAP, CFHR3, CD6, SOX1, NPAP1, SCGN, PAX8, PTH2, ATOH1, TAS2R13, CLEC14A, CRYAA,
RTP4, SLC10A5, PMCH, PRSS21, BHMT2, CRYGA, PAX2, PAX3, FNDC7, KCNMB1, CXCL2, GNAT3, C1orf146, TMEM121, CLDN2, MAGEB3, ANXA10, LTO1, SQOR, GNGT2, GBP4, TGIF2, TAS2R60, RAX2, CD300LF,
DEPP1, DNAI7, CATSPERT, CIMIP2B, SPMIP11, H2BK1, GSTT4, SPDYE9, DUSP29, DIPK1C, SPRR2A, TMEM40, PIWIL1, CREB3L3, TBX3, LRTM3, GDF10, TLR4, TLR7, UROC1, CCR9, CDKN2C, BDKRB1, GCSAM, GATA2,
ZG16B, ACE2, GDF9, GPR83, DDTL, COXFA4L2, OR5A1, TG, IL40, CGB7, NPBWR1, NPFFR1, WFDC9, KLF2, S100Z, CRYBB2, AQP6, GPR12, CST7, CSTA, AMIGO1, CCL19, MR1, SPATA9, LRRC15,
OR2T8, FCER1G, NPY2R, LRRN4, OPALIN, PCDH20, GDI1, FOXF2, OR13G1, CSF1R, DCN, QRFP, CD27, IL25, CTRB1, ZC3H12D, APLNR, SOWAHA, TOPAZ1, IGFL3, KIF4B, ANXA1, PADI4, AGR2, C5AR2,
TEX35, HTR4, PLGLB2, ITPKA, CHRM4, TSPAN32, MBOAT4, ONECUT3, ICAM2, MYOZ2, MS4A12, ZC3H11B, FOSB, PDAP1, GLIPR1, PRTN3, NOPCHAP1, STAG1, PHLDA1, GPR176, MON2, PPP2CA, EGLN3, DNAJA1, SPTAN1,
PAOX, RPL17, CPNE7, RSRP1, SCHIP1, SAMHD1, SIN3A, CNGB3, KCNK17, MAT2B, DDIT4, ADGRL4, SLC9A5, TAFA1, GTF2H3, C1QTNF1, EDN1, PKHD1, CHMP4A, TM2D2, B4GALT5, DMBX1, RNF215, HAUS6, ZNF660,
GNL3L, ZFPM2, ADCY8, RSL24D1, RAD23B, TDRP, DYRK3, PLBD1, CCSER2, FMO5, C1QTNF6, LIPG, ELMOD2, C11orf52, ANKFY1, PNMA8C, DDX17, TEX15

Decreased expression (105):
PCDHA6 RUSC1 ITLN2 NARF HLA-DMB LSM11 GBX2 DCLK3 FGF22 ZNF222 MYO18B NCOA6 NECTIN1 PCDHA5 FOXC1 PLOD1 OR14A16 SLCO1C1 GJB3 NXPH3 FOXJ1 ADH6 HES2 EGFR RAB7B
TNMD NHLH1 MYZAP PLA2G2C MAJIN C2orf80 AANAT PPP1R14C HBG2 CCDC70 C16orf78 BTG4 PNLIPRP2 TSLP KLHL6 SEZ6L CNTF ACP4 PNMA8B PGGT1B TRIO CNNM3 APAF1 LCMT1 ATP1B1
CENPU RBM34 SOX15 E2F8 OR56A1 FKBPL TSPAN9 TMC3 TNFSF9 CCDC124 LYRM2 MGARP TMEM67 S100A6 DHRS2 TM9SF1 FASTKD1 COLEC11 MME INF2 COQ10B BRAT1 COPS5 RRM2 CRYGD
CDCA2 SBNO1 ANTXR2 PARN FZD2 MATN1 TRMT11 SLC26A5 RPL39L FAM24B FAXC SPDYE21 SKA1 PNMA6A DNAI2 OR52A1 ZMYND15 IRF2 LAMA4 WDR76 SYT17 KEL TMTC4 NAXE DPM1
MED23 CPEB1 HEMK2 ORC4 SEPTIN9
